Gene set: CPC013 A375 6H-BRD-K87909389-10.0
Species: Homo sapiens
Database: Enrichr library LINCS L1000 Chem Pert
Set type: genes differentially expressed after treatment with a drug or compound
Resource: https://clue.io/

Up-regulated or higher (45):
ALDH9A1, ALDOA, APOBEC3A, ATP6V0A1, BCAR3, CCND2, CIB2, CLEC1B, CMTM6, CROCCP3, CYP1A2, DCAF11, DDX28, DYNC1LI2, EID1, GGCX, GNG5, IGFALS, IGHM, IL16, IL17RC, ITGA8, KAZN, KLK13, KRT5,
MSX1, MYCBP, NEU2, NR0B1, NR0B2, NR4A3, NSUN6, PHC1, PPFIBP2, PPIA, RIPOR1, SPICE1, TAF1D, TBC1D1, TEF, TG, ULK2, WWC2, YRDC, ZBTB24

Down-regulated or lower (97):
- IGF2R (insulin like growth factor 2 receptor)
- ARL4D (ARF like GTPase 4D)
- ANGPTL2 (angiopoietin like 2)
- ADAM23 (ADAM metallopeptidase domain 23)
- RHOV (ras homolog family member V)
- ZNF586 (zinc finger protein 586)
- COPS7A (COP9 signalosome subunit 7A)
- CTSD (cathepsin D)
- ABCF1 (ATP binding cassette subfamily F member 1)
- ARPC2 (actin related protein 2/3 complex subunit 2)
- ANO2 (anoctamin 2)
- BIRC3 (baculoviral IAP repeat containing 3)
- LPGAT1 (lysophosphatidylglycerol acyltransferase 1)
- DAP (death associated protein)
- CENPM (centromere protein M)
- STAT5B (signal transducer and activator of transcription 5B)
- PLXNA1 (plexin A1)
- HROB (homologous recombination factor with OB-fold)
- SH3BP5 (SH3 domain binding protein 5)
- STAT3 (signal transducer and activator of transcription 3)
- EML3 (EMAP like 3)
- ATP6V1C1 (ATPase H+ transporting V1 subunit C1)
- GNPDA1 (glucosamine-6-phosphate deaminase 1)
- CTF1 (cardiotrophin 1)
- AOC4P (amine oxidase copper containing 4, pseudogene)
- CYP27B1 (cytochrome P450 family 27 subfamily B member 1)
- CCNT2 (cyclin T2)
- TASOR2 (transcription activation suppressor family member 2)
- ASMT (acetylserotonin O-methyltransferase)
- CSTB (cystatin B)
- FHL2 (four and a half LIM domains 2)
- TMCO1 (transmembrane and coiled-coil domains 1)
- HSD17B11 (hydroxysteroid 17-beta dehydrogenase 11)
- HFE (homeostatic iron regulator)
- BHLHE40 (basic helix-loop-helix family member e40)
- CYLD (CYLD lysine 63 deubiquitinase)
- IKBKE (inhibitor of nuclear factor kappa B kinase subunit epsilon)
- CASP6 (caspase 6)
- CENPC (centromere protein C)
- CCNL1 (cyclin L1)
- HLA-C (major histocompatibility complex, class I, C)
- HSPH1 (heat shock protein family H (Hsp110) member 1)
- CALM1 (calmodulin 1)
- BNIP3L (BCL2 interacting protein 3 like)
- DEPDC5 (DEP domain containing 5, GATOR1 subcomplex subunit)
- SCP2 (sterol carrier protein 2)
- SGCB (sarcoglycan beta)
- GP2 (glycoprotein 2)
- DCAF8 (DDB1 and CUL4 associated factor 8)
- ABCA5 (ATP binding cassette subfamily A member 5)
- DMAC2L (distal membrane arm assembly component 2 like)
- AMDHD2 (amidohydrolase domain containing 2)
- CYP2A7 (cytochrome P450 family 2 subfamily A member 7)
- DOC2B (double C2 domain beta)
- CALCA (calcitonin related polypeptide alpha)
- CCT8 (chaperonin containing TCP1 subunit 8)
- CSRP2 (cysteine and glycine rich protein 2)
- CREBBP (CREB binding lysine acetyltransferase)
- DNAJA3 (DnaJ heat shock protein family (Hsp40) member A3)
- PTK2B (protein tyrosine kinase 2 beta)
- DNAI2 (dynein axonemal intermediate chain 2)
- ADH5 (alcohol dehydrogenase 5 (class III), chi polypeptide)
- AP3S2 (adaptor related protein complex 3 subunit sigma 2)
- CHD7 (chromodomain helicase DNA binding protein 7)
- PPAT (phosphoribosyl pyrophosphate amidotransferase)
- BSPRY (B-box and SPRY domain containing)
- CARMIL1 (capping protein regulator and myosin 1 linker 1)
- OXA1L (OXA1L mitochondrial inner membrane insertase)
- DHRS2 (dehydrogenase/reductase 2)
- ALX3 (ALX homeobox 3)
- CCN2 (cellular communication network factor 2)
- CD6 (CD6 molecule)
- JPT2 (Jupiter microtubule associated homolog 2)
- JADE2 (jade family PHD finger 2)
- AMACR (alpha-methylacyl-CoA racemase)
- PHGDH (phosphoglycerate dehydrogenase)
- SFN (stratifin)
- EDNRB (endothelin receptor type B)
- CTRL (chymotrypsin like)
- APEH (acylaminoacyl-peptide hydrolase)
- PSMD2 (proteasome 26S subunit ubiquitin receptor, non-ATPase 2)
- C2 (complement C2)
- WASHC5 (WASH complex subunit 5)
- YJU2 (YJU2 splicing factor homolog)
- EED (embryonic ectoderm development)
- MAP2K5 (mitogen-activated protein kinase kinase 5)
- JMJD6 (jumonji domain containing 6, arginine demethylase and lysine hydroxylase)
- ITGB3BP (integrin subunit beta 3 binding protein)
- ABCA6 (ATP binding cassette subfamily A member 6)
- ACAA1 (acetyl-CoA acyltransferase 1)
- CASP10 (caspase 10)
- FOXG1 (forkhead box G1)
- GJB1 (gap junction protein beta 1)
- KLHL21 (kelch like family member 21)
- CASP3 (caspase 3)
- BCR (BCR activator of RhoGEF and GTPase)
- IGHM (immunoglobulin heavy constant mu)
